# CDH24

Organism: Homo sapiens
Source: Harmonizome dataset CM4AI KOLF21J CRISPRi Gene Perturbation Atlas
Set type: gene perturbation
Association: gene-gene perturbation associations by differential expression of gene A following perturbation of gene B
Measurement: gene expression by RNA-seq

cadherin 24, type 2.  (NCBI Entrez Gene Database, 64403)

Increased expression (228):
MYH7B FBXO40 HRG ST18 BDKRB2 NACA2 CD70 CYP3A43 CCDC141 TIMD4 TPTE UNC13C SERINC4 LCN2 RGS20 CLNK TEX12 GBA3 RS1 PROB1 SMIM43 RGPD4 ANGPT4 WEE2 FAM240B
RAG1 NAPSA DNAJC5B LURAP1L SLC6A19 UPB1 DCAF4L2 GPR52 CTRC HPCAL1 OR52A5 GLUD2 MUC1 PEAR1 CLEC19A ARSI BSX PTGER4 TDRD9 CRH OC90 SHE S100A5 BIRC3 TRAT1
SLC39A4 SGPP2 SH2D7 TMCO5A GJB5 KCNJ1 PAX7 C6orf58 SP7 NPIPA2 SPATA31H1 YIPF7 SOHLH1 STX11 FMO1 CEACAM8 GC CNGA3 GPR83 MT3 CABCOCO1 CIROP TEX53 MAP3K4-AS1 RPS21-DT
GREP1 IHO1 H2BW2 GSTT4 TERB1 TAS1R2 SAMD15 PTPRC OASL CCR3 CPNE6 GUCA1C FABP9 GPR6 HABP2 TLE6 MAL HAPLN2 OOSP1 PPP2CB ATP2B3 GSC S100G SPDYC CFAP45
LOC124900192 SLC6A18 IL2RA GCOM1 ECM1 VWA3A CHI3L1 TBC1D28 PDZRN4 HK3 TECRL NUTM2B DEFB134 RTN4RL1 OCM ANKRD7 SYTL4 IL10RA SDS MSLN TOPAZ1 TAT CD53 AQP3 HSD17B1
DRD1 ADGRA1 HCRT CEBPE RNASE10 PCDHGA6 OXGR1 URAD GAL3ST2 NPIPB15 AGXT2 MUC17 ERMN SLC6A20 PTGS2 NLRP7 DCST1 PRG2 FXYD2 SPDEF CYP4B1 PCDHGA12 DNAH2 TMEM132C HIC1
C1orf185 HLA-DQB2 NLRP14 LGALS2 LGALS4 PCDHAC1 OXER1 TCN1 CTRB1 ALLC AMDHD1 TMPPE AMER2 EFCC1 PPP1R3A ABLIM3 COPA VEGFC PPP1R21 MBTPS1 MFNG SULT1C4 CELSR2 HAX1 EPHA10
DTX4 LIN52 PTPN1 LRRC37A2 CLN6 THSD4 CHRND PPP1R3F CC2D2B CNOT6 TATDN2 MYO5C PIP5K1B FRY WAC STX19 RYBP PPP2R5A ANAPC13 SEPTIN6 ZNF528 PPP1R9B GRN PAMR1 TMEM88
C11orf98 MRPS2 STK39 NCAN CTDSPL2 C2CD5 OMA1 SOX13 MAP3K5 PANX1 NCALD GGT7 COL18A1 SNRPF KLHL27 GMEB2 PLPPR4 ZNF609 AFF2 METTL2A TRAPPC2L PAICS DNMBP EMP2 CASP3
NBPF12 CNOT11 TPM1

Decreased expression (121):
GDF5, LCMT2, RHCE, PCDHGA5, OPLAH, SESN3, TUBA8, PADI3, ANGPT2, SHISAL2A, PTPRQ, CXCL14, ACOX2, RAD21L1, LMAN2, PRAM1, PSORS1C1, SH3RF3, APOA1, CXCL1, SLC9C2, IL17C, C19orf38, MST1R, CYSRT1,
PDZD9, SULT1A2, CLEC14A, CFAP157, AANAT, MYADML2, CDH24, ETV3L, ARL9, ARL13A, SPRR2F, TMEM190, C2CD4D, PCP4L1, GRIN3B, SEZ6L, MRPS7, ZHX1, RILP, SRRM4, ZNF697, ZNF837, DGAT1, GNMT, RFFL,
ATG101, GCNT7, MAP10, ZNF214, PXMP2, XKR7, ZGLP1, EMILIN3, ACTL6B, MKNK2, SGSH, LTV1, PDCD7, PIDD1, UQCRFS1, SNCA, APOBEC3B, PLEKHG4, EPS15L1, SNX17, DFFB, TYMS, HMOX2, MARCHF6, PCSK1N,
SNX30, STUM, FAM241B, CTDP1, WDR72, TSSK3, CNR1, CYP2B6, NRG2, PTEN, PRR5, PTOV1, SH3GLB1, NUDT8, ZNF624, SLC10A1, METTL18, LIMD1, RUNDC3B, DNAI1, ENKUR, CEP70, LIN37, IL18, CTIF,
PAXIP1, SNRPG, JMJD4, SUMF2, VARS1, NDUFS7, LDAH, DDX56, ECHS1, NPM1, LMBR1, GRM3, PTPDC1, KLRD1, MTERF3, EIF1B, NBPF9, B2M, ANAPC11, ADSS2, CDC123
